Gene set: Pralsetinib_NCI-H460
Species: Homo sapiens
Database: Harmonizome dataset Tahoe Therapeutics Tahoe 100M Perturbation Atlas
Description: Pralsetinib perturbation in NCI-H460 cell line (Tahoe Therapeutics)
Set type: drug perturbation
Association: gene-drug perturbation associations by differential expression of gene following drug perturbation
Measurement: gene expression by RNA-seq

Increased expression (100):
HSP90AA1, HSP90AB1, MYOF, PM20D1, DST, PDLIM5, HSPD1, ENO1, COL5A2, DYNC1H1, EEF2, LDHA, EEF1A1, SPTBN1, CD109, PDE10A, ASPH, SH3KBP1, CANX, P3H2, HSPA8, TXNRD1, RPLP0, NPM1, SAMD4A,
LOC112694756, BASP1, AGTPBP1, COL8A1, HERC4, DNAJC5, PCBP2, BZW1, ATP2B1, NFE2L2, DGKD, LAMC1, SMAD2, TRIO, MAP7, PGK1, RPS12, MB21D2, PALLD, ABL2, SET, HNRNPA1, GBE1, EIF3A, NR3C1,
PSD3, ANXA2, STC2, PABPC1, RPL4, PRRC2C, KYNU, SERBP1, CTNNA1, MSN, EXT1, ESYT2, TIPARP, LOC102724023, MYH9, CTIF, TPM3, LSAMP, RACK1, ADARB2, PTGES3, RPL3, RPS4X, ENAH, NTN4,
CREB3L2, MGST1, DSTN, PRKD3, PTEN, LRPPRC, HSPA9, NAP1L1, PTPN14, EIF4A1, EIF4G2, FMNL2, AKAP13, LRRFIP1, PAG1, TMTC2, EZR, IMMP2L, ACBD6, USP9X, IPO7, GRAMD1B, LAMA1, APP, MAN2A1

Decreased expression (100):
- CD55 (CD55 molecule (Cromer blood group))
- GAPDH (glyceraldehyde-3-phosphate dehydrogenase)
- EFNA5 (ephrin A5)
- FN1 (fibronectin 1)
- HSPA5 (heat shock protein family A (Hsp70) member 5)
- TMSB10 (thymosin beta 10)
- ADAMTS6 (ADAM metallopeptidase with thrombospondin type 1 motif 6)
- MCL1 (MCL1 apoptosis regulator, BCL2 family member)
- TFPI2 (tissue factor pathway inhibitor 2)
- ZC3HAV1 (zinc finger CCCH-type containing, antiviral 1)
- SEMA3A (semaphorin 3A)
- STC1 (stanniocalcin 1)
- MDM2 (MDM2 proto-oncogene)
- TPT1 (tumor protein, translationally-controlled 1)
- HLA-B (major histocompatibility complex, class I, B)
- SERPINE2 (serpin family E member 2)
- RPL35A (ribosomal protein L35a)
- PDE4D (phosphodiesterase 4D)
- PTPN12 (protein tyrosine phosphatase non-receptor type 12)
- AGAP1 (ArfGAP with GTPase domain, ankyrin repeat and PH domain 1)
- HSP90B1 (heat shock protein 90 beta family member 1)
- NALF1 (NALCN channel auxiliary factor 1)
- CTNND2 (catenin delta 2)
- RBMS3 (RNA binding motif single stranded interacting protein 3)
- RPL34 (ribosomal protein L34)
- HLA-A (major histocompatibility complex, class I, A)
- MAML3 (mastermind like transcriptional coactivator 3)
- RPS29 (ribosomal protein S29)
- RPS24 (ribosomal protein S24)
- PLCB1 (phospholipase C beta 1)
- TFPI (tissue factor pathway inhibitor)
- NRCAM (neuronal cell adhesion molecule)
- SLC38A2 (solute carrier family 38 member 2)
- TM4SF1 (transmembrane 4 L six family member 1)
- POLR2A (RNA polymerase II subunit A)
- RTN1 (reticulon 1)
- CDH13 (cadherin 13)
- BCAS3 (BCAS3 microtubule associated cell migration factor)
- PTMA (prothymosin alpha)
- FNDC3B (fibronectin type III domain containing 3B)
- SRGN (serglycin)
- NDRG1 (N-myc downstream regulated 1)
- NCKAP5 (NCK associated protein 5)
- DOCK4 (dedicator of cytokinesis 4)
- ADGRD1 (adhesion G protein-coupled receptor D1)
- GNAS (GNAS complex locus)
- FTL (ferritin light chain)
- ISG15 (ISG15 ubiquitin like modifier)
- EGR1 (early growth response 1)
- P4HB (prolyl 4-hydroxylase subunit beta)
- RPLP2 (ribosomal protein lateral stalk subunit P2)
- RPL38 (ribosomal protein L38)
- PNISR (PNN interacting serine and arginine rich protein)
- DHRSX (dehydrogenase/reductase X-linked)
- CSGALNACT1 (chondroitin sulfate N-acetylgalactosaminyltransferase 1)
- RPS11 (ribosomal protein S11)
- RPS19 (ribosomal protein S19)
- RPS8 (ribosomal protein S8)
- ESM1 (endothelial cell specific molecule 1)
- WSB1 (WD repeat and SOCS box containing 1)
- BMERB1 (bMERB domain containing 1)
- TGFBI (transforming growth factor beta induced)
- IL6 (interleukin 6)
- RAB1A (RAB1A, member RAS oncogene family)
- RTN4 (reticulon 4)
- OASL (2'-5'-oligoadenylate synthetase like)
- RIGI (RNA sensor RIG-I)
- CNOT2 (CCR4-NOT transcription complex subunit 2)
- RPLP1 (ribosomal protein lateral stalk subunit P1)
- RPS13 (ribosomal protein S13)
- PPIB (peptidylprolyl isomerase B)
- OGA (O-GlcNAcase)
- RPL23 (ribosomal protein L23)
- RPS15 (ribosomal protein S15)
- MAML2 (mastermind like transcriptional coactivator 2)
- RPS21 (ribosomal protein S21)
- AP1S3 (adaptor related protein complex 1 subunit sigma 3)
- SHANK2 (SH3 and multiple ankyrin repeat domains 2)
- THSD4 (thrombospondin type 1 domain containing 4)
- RPL31 (ribosomal protein L31)
- CCL5 (C-C motif chemokine ligand 5)
- RPS23 (ribosomal protein S23)
- SRPK2 (SRSF protein kinase 2)
- RBPJ (recombination signal binding protein for immunoglobulin kappa J region)
- ELL2 (elongation factor for RNA polymerase II 2)
- ZMYND8 (zinc finger MYND-type containing 8)
- RPL37A (ribosomal protein L37a)
- VIM (vimentin)
- PDGFA (platelet derived growth factor subunit A)
- LAMA5 (laminin subunit alpha 5)
- FBXO11 (F-box protein 11)
- SPRED2 (sprouty related EVH1 domain containing 2)
- TMEM165 (transmembrane protein 165)
- MBD5 (methyl-CpG binding domain protein 5)
- SLC39A8 (solute carrier family 39 member 8)
- ERO1B (endoplasmic reticulum oxidoreductase 1 beta)
- VMP1 (vacuole membrane protein 1)
- GLRX (glutaredoxin)
- RYR2 (ryanodine receptor 2)
- BABAM2 (BRISC and BRCA1 A complex member 2)
